Organism: Homo sapiens
Source: Enrichr library Diabetes Perturbations GEO 2022
Set type: genes differentially expressed in disease samples or models against controls
Resource: https://appyters.maayanlab.cloud/#/Gene_Expression_T2D_Signatures

Up-regulated or higher (187):
ABCC10, ADAMTS10, ADAMTS12, ADAT1, ADORA3, AFMID, ALDH1A2, ALDOB, ANGPTL2, ANGPTL3, ANXA1, ARHGAP33, ARMC3, ASTE1, B3GNT9, BACE2, BARHL2, BTBD16, BTD, CACNG3, CAPN15, CAPN6, CBLN3, CCKBR, CD79A,
CERKL, CFAP100, CH25H, CHRD, CHRNB1, COL14A1, COL2A1, COL4A4, COL5A2, COL6A1, COL6A2, CRYM, CYP1B1, DAGLA, DERA, DHRS3, DKK2, DNAH2, DNASE1L2, DPEP2, DSC2, E2F2, E4F1, EFHB, EFNA2,
ELMO3, ELN, EPHA10, EVC, F2RL2, FAM163A, FAM217A, FANCF, FBLN1, FBLN2, FIZ1, FLT4, FMNL3, FNDC1, FOXD2, FOXF2, FOXS1, FRAS1, FUT4, FXYD5, GALNT15, GDF6, GEMIN4, GGN, GNRH1,
GPR39, GPR50, GRM2, GSX1, HCLS1, HDAC10, HDC, HELB, HLX, HS3ST2, HYKK, IFNLR1, IRF6, ISLR, JPH1, KCNG3, KCTD14, KLHL41, LBP, LENG8, LGALS9, LRRC20, MAP3K14, MECOM, MEI4,
MEOX1, MFAP4, MORN3, MPO, MYBL2, MYL6B, MYO7A, NEK2, NKX2-4, NOSTRIN, NRG2, OTX2, P2RX3, P3H2, PALB2, PCDHB4, PCED1A, PCTP, PDF, PDZD7, PLA2G2C, PLD6, PLEKHA7, POC1A, POLA2,
POU3F4, PPARA, PPP1R18, PRDM9, PRICKLE4, PRIMPOL, PROP1, PRR16, PRSS56, PTCH2, RAMP3, RASGEF1B, RD3, RHO, RIN3, RINT1, RIPK1, RPS6KB2, RREB1, SDC1, SEMA3B, SHROOM3, SIAH3, SIX2, SKA3,
SLC22A8, SLC29A2, SLCO2A1, SOX13, SSC5D, ST6GAL1, STEAP3, STXBP2, SYCP1, SYNE4, TAGAP, TAL1, TCF24, TEKT4, TEX14, TGIF1, THBD, TIE1, TMC2, TMEM114, TMEM120B, TMEM140, TNFRSF8, TNFSF10, TRIM47,
TSHR, TTLL3, TUBD1, TYMS, VEGFC, WDR25, ZBED6, ZC3H3, ZMYND10, ZSCAN20, ZSCAN30, ZXDA

Set: GSE73436 HomozygAMPK-R299Q-K-in Mm Brain
Study: GSE73436
